# Nfib Primary lung tumor-derived cells Overexpression GSE82005

Organism: Mus musculus
Source: Enrichr library RNA-Seq Disease Gene and Drug Signatures from GEO
Set type: genes differentially expressed between conditions of a GEO RNA-seq study
Resource: http://www.ncbi.nlm.nih.gov/geo/

Up-regulated or higher (497):
Rpl26, Tubgcp3, Vars1, Tnks2, Rps20, Rpl4, Sptan1, Ttr, Brd2, Kmt5a, Npm1, Nasp, Ppia, Hspa9, Tsn, Eef1b2, Sec61a1, Rps5, Nop56, H2az1, Pcsk6, Rpl41, Eif3b, Eftud2, Hnrnpul2,
Rps23-ps1, Nme2, Prpf19, Ppp1cb, Atp13a3, Celsr2, Rpl15, Dsc2, Impdh2, Mtmr4, Mgat4a, Arl6ip1, Ttyh3, Ergic1, Elmo1, Pip4k2b, Dync1h1, Ids, Ptbp1, Clstn3, Eif4a1, Rps16, Zhx3, Rps7-ps3, U2af2,
Zbtb20, Map3k20, Rps21, Sumo2, Herc2, Gstm1, Rasa3, Slc38a2, Myh14, Rps6, Srsf1, Arhgef2, Trp53inp1, Ccdc47, Rars1, Krt8, Ubap2, Lars2, Jak1, Rpsa, Psmc5, Lin7a, Champ1, Arhgap35, Myh9,
Akt1, Nsun2, Ret, Naca, Upf3a, Eif1, Rps3a1, Lrrn3, Cct2, Nbl1, Map4k4, Ctps1, H1f0, Snrnp200, Copa, Cct4, Serpine2, Ppp1ca, Mvb12b, Sez6, Rpl3-ps1, Kif1b, Dtna, Eif2s3x, Ddx21,
Actg1, Rps24, Ing1, Sf3b1, Nudt5, Ywhaz, Tnks, Xpr1, Ap2a1, Nell2, Etf1, Ddx5, Fam168b, Tcp1, Rpl13a, Dennd11, Rpa1, Clip3, Fasn, Caprin1, Epb41, Cxadr, Rpl32, Phb2, Smarcc1,
Nono, Aldh1l2, Rps15a, Atp5f1b, Ubtf, Eef2, Clic4, Tpt1, Pcna, Sf3a1, Sacs, Atp11a, Cand1, Parva, Rps11, Kpnb1, Ssr1, Supt16, Large2, Pafah1b1, Psme4, Clstn1, Jup, Lrrc59, Eif4g1,
Vwf, Coro2a, Neurl1b, Slc7a1, Tmem132a, Nucleolin, Mat2a, Ddc, Ankrd10, Smarcd2, Cct5, Id4, Myh10, Ddx17, Gm15500, Rpl3, Rbm24, Slc25a23, Tacc2, Anapc5, Dusp4, Rad23b, Chga, Flna, Pbrm1,
Aars1, Obsl1, Rpl14, Txnrd1, Ipo5, Rbbp7, Rps3, Rps9, Ctnnb1, H3f3a, Dnmt1, Adcy1, Supt6, Cul4a, Eif4b, Rpl23, Cnbp, Uba1, Hspa5, Ankrd11, Hspd1, Hsp90aa1, Rps10, Ncor1, Chd4,
Strbp, Txlna, Cad, Arf1, Ankfy1, Ube2d3, Rpl19, Ddx3x, Dhx9, Prrc2a, Dtl, Tmed2, Rab11fip4, Sptbn1, Mylk, Rpl23a, Mgat4b, Rpl10, Rps29, Rpl8, Slc9d1, Dcun1d2, Hcfc1, Cdh1, Rpl6,
Rcc2, Baz1b, Rps19, Rpl31, Ppp2ca, Skp1, Purb, Pcdh1, Mcm7, Gpr179, Eif5, Sqstm1, Hip1, Ddb1, Megf9, Epcam, Ky, Twsg1, Cct7, Atp1a1, Wnk1, Ubr5, Plec, Nars1, Cct8,
Rpl11, Arid2, Rplp0, Eef2k, Mprip, Tubb4b, Ubr4, Esrp1, Pmp22, Rack1, Zbtb16, Plp2, Ptma, Mcm6, Phgdh, Trim67, Bzw1, Cltc, Gm29216, Gnb1, Paics, Calm2, Tagln2, Rpl9, Btf3,
Afdn, Eif4h, Nup210, Lrrc58, Kitl, Slc29a1, Hnrnpab, Fkbp5, Hspb8, Ccp110, Pcbp1, Fam8a1, Mdh2, Tkt, Ywhae, Ldha, Pkd1, Eprs1, Stag1, Hsp90b1, Eif3c, Fus, Prpf8, Tmem131, Rpl27a,
Chl1, Sec31a, Srgap3, Farp1, Ubc, Anp32b, Cep170b, Tardbp, Lmna, Naa50, Mybbp1a, Stard7, Rpl18, Psat1, Hnrnpa2b1, Smc1a, Hspa4, Dgcr2, Abca2, Larp1, Uggt1, Eef1g, Ago2, Tfcp2l1, Dgkz,
Fkbp4, Hsp90ab1, Srsf3, Ptp4a1, Sel1l, Hnrnpu, Peg10, Mrfap1, Rpl24, Idh2, Mycl, Syne2, Cdk1, Syncrip, Ftsj3, Pebp1, Son, Polr2a, Lap3, Uba2, Plxnb2, Eif5a, Numa1, Rpl7, Ppp6r3,
Oxr1, Mapk1ip1l, Crip2, Azin1, Cyfip2, Dhx15, Acat1, Rps17, Kif1a, Rps25, Rps14, Syt7, Dstn, Ssrp1, Lims1, Rps27a, G6pdx, Rnf187, Hsph1, Atxn7l3b, Ptms, Sh3bgrl, Hdgfl3, Strap, Rps13,
Celf1, Rpn1, Tfdp1, Ganab, Gabrb3, Oxct1, Copg1, Atf4, Cct3, Rps18, Krt7, Pcid2, Rrbp1, Kpna2, Lamp1, Psap, Hnrnpa1, Set, Ivns1abp, Mapt, Cdc16, Serbp1, Uhmk1, Camsap1, Gm15459,
Fam120a, Calr, Rps12, Prdx1, Mapk3, Kbtbd11, Eif4g2, Calu, Canx, Pdia3, Rbbp4, Slc38a1, Rps4x, Ppp2r2c, Abr, Plxnd1, Hnrnpf, Fth1, Snap91, Dot1l, Hoxb9, Arhgef7, Nucks1, Carhsp1, Hdlbp,
Fbxw11, Zc3h14, Zfp664, Eif3a, Dync2h1, Ncam1, Mthfd2, Pabpc1, Eef1a1, Psma4, Gpt2, Neo1, Synrg, Rnf213, Pla2g2f, Mcf2l, Snrpb, Dsp, Tfdp2, H3f3b, Tmpo, Rdx, G3bp1, Nfib, Nedd4,
Plxnb1, Fhl1, Met, Hint1, Kif26b, Spock2, Igfbp5, Ap2b1, Alkbh5, Pom121, Rps28, Gdi2, Ran, Parp1, Ttll4, Slc25a5, Arhgdia, Huwe1, Tlcd4, Trim28, Trp53inp2, P4hb, Ubr7, Gm10275, Tmem59,
Slc6a6, Tcea1, Dsg2, Eif4a-ps4, Odc1, Iars1, Hnrnpk, Camk2b, Nme1, Mlec, Prkar1a, Rps8, Pa2g4, Hspa8, Atp2a2, Dgkk, Irf6, Actb, Rplp1, Mycbp2, Rpl22, Nap1l1

Down-regulated or lower (498):
Abat, Abhd8, Abtb2, AC149090, Acat2, Aco2, Acox1, Acsl1, Acsl3, Acsl4, Acvr1c, Adamtsl2, Adcy9, Adgrb2, Adgrb3, Adgrg1, Adgrv1, Aff3, Akt3, Aldh1a1, Aldh1a7, Ank, Ankrd12, Ankrd13b, Anp32e,
Apc, Arfgef1, Arhgap20, Arhgap24, Arhgap28, Arid1a, Arl4a, Ascl1, Aspm, Atad2, Atp1a3, Atp5mg, Atp6v0b, Atp6v1g1, Atp8a1, Atp8a2, Atrx, AW551984, B630019K06Rik, Baiap2, Basp1, Baz2b, Bbx, Bcl7a, Bcor,
Bcr, Blcap, Braf, Cachd1, Cacng7, Cadps2, Calca, Calm1, Camk2n1, Carmil1, Carmil3, Castor2, Cbfa2t2, Ccn3, Cd2ap, Cd9, Cdc42, Cdh13, Cdh22, Cdhr1, Cdk5r1, Cdkn2c, Cdo1, Cenpf, Cep170,
Cep350, Cerk, Cfap251, Chd3, Chd9, Chn1, Chn2, Chrm2, Ckb, Clca3a1, Clca3b, Clmn, Cmip, Cnot6l, Col8a1, Coro2b, Cplx1, Cplx2, Creb3l2, Crmp1, Crtac1, Crybg3, Cs, Csmd2, Ctsl,
Cyb5r3, Cycs, Cyp51, D430019H16Rik, D430041D05Rik, Dach1, Dbn1, Dcaf7, Dcakd, Dcbld2, Dclk1, Dclk2, Dcx, Ddi2, Dennd4a, Dhcr7, Dmrta1, Dmxl1, Dnajc12, Dner, Dscaml1, Dzip3, Ece1, Eeig2, Elavl3,
Elavl4, Elmo2, Elmod1, Elovl6, Emb, Eml5, Enah, Eno1b, Eno2, Epb41l3, Ephb2, Erbin, Etv1, Evi5, F5, Fads1, Fam13a, Fam171a1, Fat1, Fbxl16, Fbxo25, Fbxw7, Fdft1, Fdps, Fgfr2,
Fhl2, Foxa2, Fras1, Frmd4a, Fscn1, Gda, Gdi1, Gfi1, Ggt7, Ghr, Gjd2, Glis3, Glrb, Gls, Gm10053, Gm10222, Atp6-ps, Gm12715, Gm13237, Gm28438, Gm28439, Gm28661, Gm45062, Gnao1, Gnas,
Gng2, Got1, Gria2, Gria4, Gsk3b, Hap1, Hcn1, Hcn4, Hdac4, Hdac9, Heg1, Hepacam2, Hmgb3, Hmgcr, Hmgcs1, Hook1, Hoxb8, Hrh3, Hspa4l, Htr3a, Idi1, Igf2, Ildr2, Insig1, Insm1,
Insrr, Ints6l, Ipmk, Iqgap1, Irs2, Itgb1, Itgb8, Itm2c, Jakmip2, Jhy, Jmjd1c, Kcnh5, Kcnh7, Kdm7a, Kif20b, Klhl13, Klhl41, Kmt2a, Kmt2e, Knl1, Ldb1, Ldlr, Lifr, Litaf, Lmo7,
Lss, Luzp1, Macf1, Macroh2a1, Mamld1, Man1c1, Man2a2, Map1a, Map1b, Map2, Map2k6, Mapk10, Mapk4, Mapre2, Meis2, Mfng, Mfsd6, Mical2, Mier1, Mindy2, Mki67, Mllt11, Mmp24, Morf4l2, Mpp7,
Msmo1, mt-Atp6, mt-Co1, mt-Co3, mt-Cytb, mt-Nd1, mt-Nd2, mt-Nd4, mt-Nd5, mt-Nd6, Mtcl1, Mtss1, Myt1, Myt1l, N4bp2, Ncald, Nceh1, Ncoa7, Ncor2, Ndst1, Nebl, Nefh, Nelfcd, Neto1, Neto2,
Nktr, Nkx2-1, Nnat, Nptx1, Npy1r, Nr2f2, Nsdhl, Nsg2, Ntn4, Ntrk2, Ogfrl1, Pabir2, Pals2, Pam, Parvb, Pax1, Pcdh10, Pcdhga8, Pclo, Pcsk1, Pcsk2, Pde1c, Pde8a, Pds5b, Pdzrn3,
Peg3, Pex5l, Pfkp, Pgap1, Pgm2l1, Pgrmc1, Phc2, Phip, Gpi1, Pik3r3, Pip5k1c, Pkib, Pkp4, Plagl1, Plcb1, Plekha1, Plekha6, Plekhh2, Plekho2, Plxna4, Pnma8b, Podxl2, Ppargc1a, Ppm1l, Prelid3b,
Prkg1, Prnp, Prox1, Ptbp3, Ptn, Ptp4a2, Ptpn4, Ptprn, Ptprn2, Ptpru, Ptprz1, Rab22a, Rab3a, Rab3c, Rap1b, Rasd2, Rasgrf2, Rassf2, Rbfox2, Rc3h2, Rec8, Resp18, Rev3l, Ro60, Robo1,
Robo2, Rock1, Rock2, Rps12-ps9, Rps6-ps4, Rragb, Rragc, Rragd, Rrm1, Rrm2, Rufy3, Runx1t1, S100pbp, Sacm1l, Satb2, Sbk1, Sc5d, Scap, Scd1, Scd2, Scg2, Scn3a, Scn9a, Scrn1, Sec11c,
Sel1l3, Selenop, Selenot, Sema3e, Sema6d, Sesn3, Setd7, Sgip1, Sh3rf3, Shank1, Shisa3, Slc18a1, Slc25a11, Slc25a36, Slc25a4, Slc35f1, Slc36a1, Slc38a11, Slc38a5, Slc6a9, Slc7a14, Slc8a1, Slitrk6, Slk, Sln,
Smc4, Smg1, Smpd3, Smyd1, Snap25, Snx30, Snx4, Sorbs2, Sort1, Sox5, Spats2, Spire1, Sqle, Srebf1, Srebf2, Srrm1, Sstr2, St8sia1, Stac2, Stard4, Stmn1, Stox2, Stx16, Stxbp5, Stxbp5l,
Svil, Svip, Synj1, Synj2, Syt1, Taf1, Tagln3, Tanc2, Tbc1d16, Tbc1d9, Tbx15, Tcaf1, Tcerg1l, Tcf4, Tecta, Tenm4, Tfrc, Th, Thoc2, Tle5, Tmcc2, Tmem164, Tmem169, Tmod2, Tmsb10,
Tnr, Top2b, Tpd52, Trp53i11, Tshz1, Tshz2, Tspan7, Ttbk2, Ttc14, Ttc3, Tub, Tuba1a, Tuba1b, Tubb5, Tubb2b, Tubb3, Tube1, Ube2s, Ube2v1, Ubl3, Ubn2, Ucp2, Usp18, Usp48, Usp9x,
Utp14b, Vapb, Vat1l, Vdac1, Vps13a, Vwa5b1, Wif1, Wipf3, Xiap, Ybx1, Zbtb38, Zcchc12, Zdbf2, Zeb1, Zfp386, Zfp60, Zfp704, Zmynd8, Zfp148, Zfp292, Zswim5, Zswim8, Zwint

Study: GSE82005
